Organism: Rattus norvegicus
Source: Enrichr library DrugMatrix
Set type: genes differentially expressed in rat or human cells and tissues after a compound
Resource: https://ntp.niehs.nih.gov/drugmatrix/

Up-regulated or higher (255):
Aadat, Abhd17c, Abt1, Abtb2, Acaa1b, Acaa2, Acadl, Acads, Acadvl, Acyp1, Adora3, Adra1b, Adtrp, Agxt2, Akr1b1, Akr7a3, Alpk3, Anapc5, Anxa1, Araf, Arf5, Arl2bp, Arrdc1, Asic3, Asxl1,
Atp1a3, Atp6v0e2, Atp6v1a, Atp6v1c2, Atp6v1h, Baat, Banf1, C1qc, Ca2, Calb1, Capn15, Ccn2, Ccng1, Ccr5, Cdo1, Cela1, Chmp6, Chst10, Clcnka, Cldnd1, Cmbl, Cnn3, Commd9, Cp, Cryab,
Csrp1, Cstb, Ctsh, Cul3, Cyp2c11, Cyp2e1, Dao, Dapk1, Dcn, Ddi2, Decr1, Depp1, Derl1, Diaph1, Dis3l, Dusp2, Echdc2, Echs1, Eef2, Ehhadh, Eif4a1, Emc10, Ephx2, Etf1, Etnk1,
F3, Faap24, Fam180a, Fhl2, Folr1, Foxa3, Ftcd, Fxyd2, Gabarap, Gamt, Gclc, Gclm, Gdi2, Ghdc, Gk, Gldc, Glod5, Glyatl2, Gpx2, Gpx3, Grem1, Grhpr, Gstp1, Haao, Hadh,
Hadhb, Herpud1, Hmga2, Hpn, Hrg, Hrk, Ibsp, Il5, Imp3, Imp4, Inhbe, Ip6k1, Isca2, Ivd, Ivns1abp, Jade1, Jagn1, Katnbl1, Kcna2, Kdelr1, Khk, Klf15, Kti12, Lad1, Lamtor2,
Ldhal1, Lyz2, Macrod1, Mag, Map2k5, Mapk14, Mat2b, Mfn1, Mgat3, Mgp, Micos10, Mmp2, Mpdu1, Mrpl15, Mrpl9, Mrps5, Mtarc1, Mtmr11, Mtss1, Myh9, Ndufs7, Nedd4, Nedd4l, Nlgn2, Nnt,
Npc2, Nptxr, Nr1h4, Numb, Osgin1, Ostf1, Pabir1, Papss1, Pbld1, Pcbp4, Pck1, Pcmtd2, Pcsk7, Pdlim4, Pecr, Per1, Perp, Pex5, Pgap6, Picalm, Pip5k1c, Pkd2, Pklr, Pld2, Pola2,
Popdc2, Ppfia4, Ppp1r1a, Ppp1r1b, Ppp4r3a, Prpf39, Psmc2, Psmd12, Psme1, Ptcd3, Pts, Rab29, Rai14, Rap1gap, Ren, Rexo2, Rfc1, Rhoa, Rita1, Rpl23, Rps10, Rps15, Rps6kl1, Rpsa, Rrp7a,
RT1-DMb, S100a4, Sae1, Samm50, Sars1, Scn4a, Serping1, Serpini2, Sert1, Slc22a12, Slc25a30, Slc25a33, Slc27a2, Slco1a1, Slco1a8, Slpi, Smad5, Snn, Sod2, Sptbn2, Srrm2, Srsf5, Stn1, Stx7, Suclg1,
Sult1c2a, Tacr1, Taldo1, Tgoln2, Thada, Tle2, Tmem134, Tmem176a, Tmem205, Tmem252, Tmem50b, Tmub1, Tnf, Tnfsf12, Tprg1l, Trappc6a, Trmt2a, Txn1, Txndc12, Ube2b, Ubqln4, UGT1A6, Umod, Uqcrc2, Usp2,
Vdr, Vegfa, Vnn1, Vps25, Vps51

Down-regulated or lower (345):
Acsl4, Acsm2, Acta2, Acy1, Adamts1, Adi1, Adnp, Adprs, Ahcy, Aif1, Akr1a1, Ankrd10, Ankrd13c, Anp32e, Anpep, Ap1ar, Apcs, Apoo, Arf4, Armc10, Arpc1a, Arpin, Atp1b1, Atp5f1a, Atp5f1c,
Atp5f1d, Atp5mc1, Atp5mc3, Atp5pb, Atp5po, Atp6v1c1, Atrnl1, Bckdhb, Bcl7b, Bdh2, Bkgd, Bola1, Bri3, Btbd1, Btf3, Btg2, C13h1orf115, C18h18orf32, C1h19orf12, C1qbp, C20h6orf136, C7h8orf82, Cacybp, Calm2, Calm3,
Cbx6, Ccdc47, Ccz1, Cd63, Cd74, Cdip1, Cfl1, Chchd3, Chmp5, Ciapin1, Cib1, Cisd1, Clp1, Clpx, Cltc, Cltrn, Cmpk1, Comt, Cops6, Cops9, Cotl1, Cox14, Cox5a, Cox7a2l, Cox7b,
Cpne3, Crtap, Cryz, Csad, Cuta, Cx3cl1, Cxxc5, Cycs, Dcxr, Ddc, Ddx27, Defb1, Degs1, Dlc1, Dnlz, Dnpep, Dpagt1, Dpp7, Dpys, Dram2, Dynll2, Eci3, Eef1b2, Eef1e1, Egf,
Eif3g, Elovl1, Emc3, Enpep, Entpd4, Epcam, Fads1, Fbh1, Fbl, Fbln5, Fbp1, Fbxw5, Fibp, Fmo1, Fmo3, Fos, Fsaf1, Fth1, Fuom, G0s2, G6pc1, Gadd45gip1, Galnt11, Gars1, Gatm,
Ggh, Glb1, Gspt1, Gsta2, Gsta3, Gstt3, Gtf3c2, Hacl1, Hao2, Hbs1l, Hdac6, Hdhd2, Hexa, Hfe, Hip1, Hipk1, Hprt1, Hsbp1, Hsd11b2, Hspa5, Hspa8, Hspe1, Igfbp5, Igsf11, Immt,
Isoc2b, Itm2c, Itpa, Kiaa1191, Kifbp, Kifc1, Pnp, Krt7, L3hypdh, Lamb1, Lamp1, Lamtor1, Laptm4b, Ldha, Ldhb, Ldhd, Lgalsl, LOC302085, LOC494529, LOC685548, LOC690109, Lrp2, Lrpap1, Maf, Manba,
Marcks, Me1, Mecom, Mpc1, Mrpl11, Mrpl17, Mrpl28, Mrpl41, Mrpl42, Mrpl45, Mrpl53, Mrps12, Mrps16, Mrps25, Mrps33, Mrps7, Msrb1, Mtarc2, Mtch2, Mterf4, Mxd4, Myadm, Ncbp1, Ndrg1, Ndufa3,
Ndufa5, Ndufb10, Ndufb11, Ndufb5, Nek7, Nit1, Nme2, Nomo1, Nrep, Nudt16l1, Nudt4, Odc1, Olfml1, Oxa1l, Pacc1, Pah, Park7, Parp16, Pcbp1, Pccb, Pdcd6ip, Pdia3, Pfdn5, Pgam1, Phpt1,
Plac8, Plbd2, Plec, Plrg1, Pnrc1, Pnrc2, Polr2c, Polr2g, Polr2i, Ppa1, Ppdpf, Prdx2, Prph, Psat1, Psma6, Psmb3, Psmd4, Psph, Ptgds, Ptprj, Pyroxd2, Ranbp9, Rbbp7, Rbm22, Rbpms2,
Rere, Retsat, RGD1565157, RGD1565889, Rida, Rnf10, Rpl12, Rpl32, Rpl6, Rpp14, Rps11, Rps17, Rps19, Rps6, Rraga, Rrm1, Rybp, Sar1b, Sdcbp, Sdhb, Selenof, Septin4, Serp1, Sesn1, Sf3b2,
Skap2, Slc16a1, Slc17a5, Slc22a18, Slc25a3, Slc29a3, Slc37a4, Slc3a1, Slc4a4, Slc6a18, Slc7a12, Snapin, Snw1, Snx5, Sod1, Sostdc1, Sparc, Spats2, Spcs3, Spp2, Sptbn1, Ssna1, St3gal6, Stmn1, Stmp1,
Sub1, Sumo3, Tagln, Tbca, Tent4b, Tff3, Tfrc, Thap12, Timm10, Timm21, Tmed10, Tmed2, Tmem11, Tmem126a, Tmem150a, Tmem183a, Tmem256, Tmem50a, Tnpo3, Tns1, Tpst2, Tpt1, Trappc1, Trim28, Tspan3,
Tubb4b, Tubb5, Uba2, Ube2f, Ubl4a, Ugp2, Uqcrh, Uty, Vdac2, Vil1, Vps29, Wdr1, Wsb2, Xpo7, Xylb, Ybx1, Ythdf1, Zfand6, Zfp36l1, Zwint

Set: Gemfibrozil-100 mg/kg in Corn Oil-Rat-Kidney-3d
